Organism: Homo sapiens
Source: Enrichr library LINCS L1000 Chem Pert
Set type: genes differentially expressed after treatment with a drug or compound
Resource: https://clue.io/

Up-regulated or higher (105):
- HOMER2 (homer scaffold protein 2)
- HNRNPL (heterogeneous nuclear ribonucleoprotein L)
- FLJ42627 (uncharacterized LOC645644)
- MIR9-1HG (MIR9-1 host gene)
- GPR65 (G protein-coupled receptor 65)
- C2CD5 (C2 calcium dependent domain containing 5)
- DYNC2LI1 (dynein cytoplasmic 2 light intermediate chain 1)
- C11orf71 (chromosome 11 open reading frame 71)
- CYP51A1 (cytochrome P450 family 51 subfamily A member 1)
- STIMATE (STIM activating enhancer)
- ANO10 (anoctamin 10)
- ATXN10 (ataxin 10)
- C5 (complement C5)
- SNCA (synuclein alpha)
- CD300A (CD300a molecule)
- EPOR (erythropoietin receptor)
- HDAC6 (histone deacetylase 6)
- SLC14A2 (solute carrier family 14 member 2)
- UBE2C (ubiquitin conjugating enzyme E2 C)
- FGFR2 (fibroblast growth factor receptor 2)
- WSB1 (WD repeat and SOCS box containing 1)
- DBP (D-box binding PAR bZIP transcription factor)
- CCL25 (C-C motif chemokine ligand 25)
- NKAPD1 (NKAP domain containing 1)
- CCDC144A (coiled-coil domain containing 144A)
- ASRGL1 (asparaginase and isoaspartyl peptidase 1)
- ABR (ABR activator of RhoGEF and GTPase)
- AURKA (aurora kinase A)
- CAPRIN1 (cell cycle associated protein 1)
- TANK (TRAF family member associated NFKB activator)
- MPC2 (mitochondrial pyruvate carrier 2)
- AP3D1 (adaptor related protein complex 3 subunit delta 1)
- JMJD7 (jumonji domain containing 7)
- CEP76 (centrosomal protein 76)
- AP3S2 (adaptor related protein complex 3 subunit sigma 2)
- GRN (granulin precursor)
- AASS (aminoadipate-semialdehyde synthase)
- CDH3 (cadherin 3)
- CA4 (carbonic anhydrase 4)
- GHR (growth hormone receptor)
- CEP85 (centrosomal protein 85)
- PNLIPRP2 (pancreatic lipase related protein 2 (gene/pseudogene))
- HEMK1 (HemK methyltransferase 1, mitochondrial release factors N(5)-glutamine)
- UTP25 (UTP25 small subunit processome component)
- RARB (retinoic acid receptor beta)
- TRIM13 (tripartite motif containing 13)
- BRAP (BRCA1 associated protein)
- APBA1 (amyloid beta precursor protein binding family A member 1)
- CBLL1 (Cbl proto-oncogene like 1)
- ABCA4 (ATP binding cassette subfamily A member 4)
- ACO2 (aconitase 2)
- GTF2H3 (general transcription factor IIH subunit 3)
- CDC14A (cell division cycle 14A)
- APC2 (APC regulator of Wnt signaling pathway 2)
- DRD2 (dopamine receptor D2)
- BIRC2 (baculoviral IAP repeat containing 2)
- NOS3 (nitric oxide synthase 3)
- DCLK1 (doublecortin like kinase 1)
- NR2F6 (nuclear receptor subfamily 2 group F member 6)
- MAIP1 (matrix AAA peptidase interacting protein 1)
- AP2S1 (adaptor related protein complex 2 subunit sigma 1)
- ERAL1 (Era like 12S mitochondrial rRNA chaperone 1)
- ERG (ETS transcription factor ERG)
- ACKR1 (atypical chemokine receptor 1 (Duffy blood group))
- ASAP3 (ArfGAP with SH3 domain, ankyrin repeat and PH domain 3)
- PTK2B (protein tyrosine kinase 2 beta)
- CREBBP (CREB binding lysine acetyltransferase)
- CPD (carboxypeptidase D)
- NPBWR2 (neuropeptides B and W receptor 2)
- NTRK2 (neurotrophic receptor tyrosine kinase 2)
- PLS1 (plastin 1)
- CCZ1 (CCZ1 vacuolar protein trafficking and biogenesis associated)
- FBXL12 (F-box and leucine rich repeat protein 12)
- COPZ2 (coat protein complex I subunit zeta 2)
- COLGALT2 (collagen beta(1-O)galactosyltransferase 2)
- PAX4 (paired box 4)
- CLDN7 (claudin 7)
- ADH5 (alcohol dehydrogenase 5 (class III), chi polypeptide)
- EZH2 (enhancer of zeste 2 polycomb repressive complex 2 subunit)
- PRCP (prolylcarboxypeptidase)
- ACVR1 (activin A receptor type 1)
- FSCN1 (fascin actin-bundling protein 1)
- TLCD3A (TLC domain containing 3A)
- IFT81 (intraflagellar transport 81)
- PPARG (peroxisome proliferator activated receptor gamma)
- CACNG4 (calcium voltage-gated channel auxiliary subunit gamma 4)
- HTATIP2 (HIV-1 Tat interactive protein 2)
- ARHGAP22 (Rho GTPase activating protein 22)
- ITGAV (integrin subunit alpha V)
- DPF2 (double PHD fingers 2)
- GPC1 (glypican 1)
- APOC1 (apolipoprotein C1)
- NPRL3 (NPR3 like, GATOR1 complex subunit)
- SLC5A6 (solute carrier family 5 member 6)
- GADD45B (growth arrest and DNA damage inducible beta)
- RPP38 (ribonuclease P/MRP subunit p38)
- CACNG5 (calcium voltage-gated channel auxiliary subunit gamma 5)
- EDNRB (endothelin receptor type B)
- ATP6V0E1 (ATPase H+ transporting V0 subunit e1)
- CREB1 (cAMP responsive element binding protein 1)
- DHX9 (DExH-box helicase 9)
- ASMT (acetylserotonin O-methyltransferase)
- IFT122 (intraflagellar transport 122)
- CALM1 (calmodulin 1)
- PLCE1 (phospholipase C epsilon 1)

Down-regulated or lower (40):
- TCTN3 (tectonic family member 3)
- CMAS (cytidine monophosphate N-acetylneuraminic acid synthetase)
- CALCRL (calcitonin receptor like receptor)
- EID1 (EP300 interacting inhibitor of differentiation 1)
- AIP (AHR interacting HSP90 co-chaperone)
- GAS2 (growth arrest specific 2)
- DAXX (death domain associated protein)
- MTCL1 (microtubule crosslinking factor 1)
- PHC1 (polyhomeotic homolog 1)
- CD58 (CD58 molecule)
- AMDHD2 (amidohydrolase domain containing 2)
- EGFR (epidermal growth factor receptor)
- CCND3 (cyclin D3)
- MELK (maternal embryonic leucine zipper kinase)
- ZNF813 (zinc finger protein 813)
- PGGT1B (protein geranylgeranyltransferase type I subunit beta)
- CDKL5 (cyclin dependent kinase like 5)
- NR3C1 (nuclear receptor subfamily 3 group C member 1)
- BEX4 (brain expressed X-linked 4)
- RPN1 (ribophorin I)
- GRIN1 (glutamate ionotropic receptor NMDA type subunit 1)
- PVR (PVR cell adhesion molecule)
- AP1M2 (adaptor related protein complex 1 subunit mu 2)
- HROB (homologous recombination factor with OB-fold)
- ABHD2 (abhydrolase domain containing 2, acylglycerol lipase)
- HFE (homeostatic iron regulator)
- CNIH1 (cornichon family member 1)
- AMZ2 (archaelysin family metallopeptidase 2)
- CYP2D6 (cytochrome P450 family 2 subfamily D member 6 (gene/pseudogene))
- MYL9 (myosin light chain 9)
- VCL (vinculin)
- KCND3 (potassium voltage-gated channel subfamily D member 3)
- BNC2 (basonuclin zinc finger protein 2)
- CES3 (carboxylesterase 3)
- OXCT1 (3-oxoacid CoA-transferase 1)
- CEP135 (centrosomal protein 135)
- STAT5B (signal transducer and activator of transcription 5B)
- AJAP1 (adherens junctions associated protein 1)
- DNAI2 (dynein axonemal intermediate chain 2)
- IARS2 (isoleucyl-tRNA synthetase 2, mitochondrial)

Set: CPC009 A549 6H-BRD-K14788918-10.0
